BRD-K41355409
Homo sapiens, Harmonizome dataset LINCS L1000 CMAP Chemical Perturbation Consensus Signatures

Set type: small molecule perturbation
Association: gene-small molecule associations by differential expression of gene following small molecule perturbation
Measurement: gene expression by L1000 assay

Increased expression (348):
RPL30, RPL39, RPLP1, RPS18, RPL41, RPL9, RPS4X, RPS23, RPL7A, RPS10, SEMA6D, RPL23A, RPL31, HTATIP2, RIMS3, TMEM8B, TNFSF9, ICAM3, SPTLC2, SLC1A3, CARS2, PER3, RPS29, ST3GAL5, RPLP0,
SLC15A2, RPS24, RPS13, LHX6, BDH1, IMPA2, GNPDA1, RPS27, CAMKV, PNMA2, C2CD2L, SNAP29, RPL37A, RPL27, S100G, MAST3, CAMK1D, TSC22D3, SYK, RPS15, KDM5B, FCHO1, ERCC5, NADK, CLCN6,
DDN, CHKA, USP39, CASK, ANOS1, NSMF, ATP2B2, IL18, ZPR1, TSC22D4, PREPL, CCL1, FAM107A, PRDM2, RPL28, SLC17A7, RPL32, MNMIP1, TRAPPC6A, PDE2A, OSBPL11, C2orf72, DENND3, CLDN14, ZNF557,
CLU, PROCR, CALM3, RPS21, RPS3A, RPL21, CLASRP, RPL17, PIP5K1B, POLG, LMO3, TRAPPC10, PLCB1, RPS15A, IDE, ADAM15, NQO2, CAMTA2, SYNJ1, STXBP1, HIBCH, AGPAT2, ACO1, RPSA, RPL22,
RPS11, APLP1, CASP5, MRPS31, HRH3, MAVS, PLD1, ZNHIT1, ADGRA3, PMAIP1, GFAP, DCAF10, RPS2, SLC26A3, MYO1A, PRSS3, HSDL2, DBP, CYP46A1, FBXO46, TNXB, SERHL2, RPL18, ITPKA, TIMP2,
TNFSF14, PPIA, CEBPA, NSFL1C, EFCAB14, VIPR1, TSPO, GAB2, RPL37, METTL25B, ADPRM, LPCAT3, C1orf115, NTSR2, TLE3, GKN1, SYMPK, TMSB10, IRAK4, RPS7, CBFA2T3, MAL, RPS14, HPGD, PRKCB,
FOLR2, NCBP2, BEGAIN, ZNF556, GAS7, LYVE1, SMPD3, TESK1, GABPB1, TNFRSF13B, RPS19, KRCC1, NOD2, CFD, PTGER4, ZBTB48, ACAA2, CDKN2B, RXRA, SH3GL3, NCBP1, TOP6BL, STYXL1, ARRB2, RNF13,
MUC13, CDHR5, KCNK5, SLC12A5, DNASE1L2, GNA15, SIPA1L1, COL17A1, NR2E1, TRAPPC2, MAFB, RGP1, CSPG5, TGM5, PSMG1, RIPK4, ALDOC, EXOC2, ETNPPL, ABR, CDHR1, ICAM5, TRMT13, UTRN, CDK5,
NRGN, TLR2, CD302, CD70, GALT, ARPP21, HSPBAP1, FCRL2, PDE1B, DENND1C, PRNP, ATRN, MTRF1, NFIB, POLR3C, PMS1, EZH2, N4BP2L1, NDST3, VAMP4, EPHB6, HMGCL, FAM149B1, PI4KA, APH1A,
ADCY9, TMEM50B, DGAT1, LYPD3, NEBL, INSIG2, MAOA, RIDA, IGFLR1, MOB3B, FDX1, PARD6A, CTSH, PRKCD, VILL, DDT, CPVL, GNAL, MEP1A, ATOSB, PKD1, BET1, NCKAP1L, ADTRP, SLC43A3,
RFPL1S, CYP4F12, TMEM164, TST, CAMKMT, HAL, RRH, MPST, KLF4, IL33R, GNS, TRAK1, EMD, COX5B, RUBCNL, COG4, CCRL2, TMEM33, LAMTOR2, TSPAN3, PAX8, CHST15, TM4SF5, TFDP2, DLL3,
ANXA13, PEX16, ZNF133, GALNT12, MGLL, JAM2, TFPT, GPR37, ITM2A, C4BPB, FAM30A, INPP5A, ALDH6A1, POF1B, SLC17A5, CACNG3, RNFT1, GID4, FANCA, CYBRD1, MPC1, GALNS, DOP1B, RTCA, DDX49,
CRTC1, PAQR4, TIMM8B, MPZL1, MAP3K9, EGR3, NOS1AP, IL10RB, FKBP6, STX1A, IGSF9B, DHRS9, IL4R, ETS2, FAM3C, CPD, CDKN1C, CHST5, NDST1, SGSM3, SOX2, FBXO2, PROS1, ZNF862, BTNL8,
DENND1A, AP3S2, SLC36A1, MTO1, PER1, TMEM160, MIR124-1HG, CAMK2A, BATF, GNG11, SYF2, GLB1, ADRB2, PGBD5, HPSE, GSTM2, RPL38, TTYH1, CLEC2B, ZNF274, AGPS, INSIG1, RALA

Decreased expression (396):
GSTZ1, WBP11, HNRNPR, PAIP1, SPIN2A, PSMD12, ZNF280B, EOLA2-DT, CNGB3, GP5, TIMP1, SNRPA1, MSH6, GRM7, ZIC4, KRT84, KBTBD4, LOC100130331, H2AZ1, TRMT44, DDX42, ATP1B4, LINC00588, HDAC2, GSC2,
TRPC3, RASSF8, MYDGF, H2BC12, PCDH11X, OR2B6, PRKD1, MAGEC3, PHB2, OR3A2, TMC7, MYH15, CSE1L, LGALS13, HECW1, PRKAA2, HNRNPK, CDK2AP1, SNRPE, DDX47, GRM6, FAF2, CYLC1, NEU2, STRAP,
TBC1D29P, CFAP68, BPNT1, KIF26B, PPEF2, SRSF3, TMEM87A, GRSF1, TPM1, NUP54, SEC14L3, MINAR1, PSMB2, SHOX, CTNNA3, XKR8, GPR4, KPNA2, GDF5, SFPQ, GCM2, PMF1, HNRNPU, RANBP2, GSPT1,
KCNH1, DHX15, G6PC2, DNTTIP2, DENR, REST, CCL16, ANGPT4, ITGB1, HOXA11, SMIM2, ZCWPW1, YTHDF2, CCDC198, GRM8, FAM76A, PPFIBP1, MTNR1A, PNN, GYPE, PNISR, BUB3, PSME3, IAPP, NAA50,
TRPM2, HNRNPM, FBXW10B, TBX5, SEC24B, KNL1, PRORP, LMAN1L, KCNC3, CUL5, ABCE1, OR7E24, NCSTN, FOXE3, ST8SIA3, PPP1R8, TSBP1, NOL11, MMP27, CLPS, DNAJC28, RRN3, ENAH, KCND2, POMGNT1,
FAM135A, SRSF6, HNRNPA1, RBM25, DDX41, SIGLEC15, DEK, NUP153, ANXA7, SIM1, COL19A1, MEIS2, CBX5, LECT2, BICDL1, LHX5, ARGLU1, ITGB1BP2, HSD17B3, MAZ, GABRA3, COL1A2, FBXO40, UBE2C, VASH1,
MSL1, METAP1, KDM4D, TAAR5, PKD2L2, TMEM204, MTR, C5orf15, FYN, RAN, COL4A1, SDR39U1, TUBB2A, HMGXB4, GRM4, HIGD2A, ZNF710, TMPO, TRIT1, N4BP1, COL3A1, CCNB2, PCDHA2, MED4, PACC1,
PRAMEF12, VWA1, ADAM9, TK1, CHTOP, HTR2C, IFITM2, NAA40, FAM90A1, ATP2C1, OTUD7B, CHRNA4, USP22, DERA, CCT6A, CCDC59, PRR14L, SLC22A11, OTUD4, ADNP, TAS2R9, CSN3, GSTA3, LRP5L, ZNF674,
CIT, RDH11, TRMT11, STRN3, RARS1, TPI1, CTRB2, UBA2, KHDRBS1, NPM1, LRP6, GRPR, EMILIN1, SULF1, EBF2, APEX1, ZNF174, COL1A1, TRIP13, PRKAR1A, NSD1, RAC1, CPN2, FOXM1, SOCS6,
INO80D, PPP1R12A, HTATSF1, CSPG4, THUMPD1, BECN1, SLITRK3, ARHGAP24, LAMA4, MAGEF1, CST1, KCND1, H2AX, PPP2CA, MAGEB3, SOCS5, GOT2, ASPSCR1, NLGN4Y, ZNF287, RBM26, COL6A3, ODAM, SEMG2, KLHL29,
PSMB5, GNRHR, MRPL22, TARBP2, SNRPF, MLH3, CCDC57, NAP1L1, TUBB1, ANP32B, KPNB1, SLC5A4, IGF2BP2, CYP3A43, POU1F1, MRPS18C, PPIB, ASPM, IFNA4, HAS2, AGTR2, TCERG1, DNAJB14, RFWD3, GHRHR,
ARMCX6, TAS2R14, MPHOSPH10, RBMXL2, COMMD4, GP2, TSPYL1, ADH6, GLRB, MORF4L1, BGN, DDX4, COL10A1, YJU2, GMPS, MRM2, STAG2, TIMM23, SRRM1, GLG1, NLGN1, HCN4, RAD21, MCM3, PCDH12,
STAU1, MASP2, PRC1, ZNF780B, USP10, TGFB1I1, NUP50, INTS13, GRM5, LRRC75B, TECTA, MTSS2, HNRNPAB, GLRA1, KCNMA1, UPK2, ATRX, CLCA3P, POU3F4, HNRNPH1, ZNF492, IFNA6, OR7A5, F2RL2, MMP2,
SH2D4A, PRR16, GALE, DKC1, CTAGE1, CSTF1, KRT37, AMD1, NEUROD4, RAP2B, BMP15, CCT2, FAM168A, CASS4, PHF14, EFEMP2, FBXO4, CD83, AGBL3, MPP3, MAPK13, HSPG2, BMP8A, NUCKS1, NRDE2,
ANAPC5, BTN1A1, MTA1, OBSL1, ANKRD36BP2, ADAMTS6, MBNL1, MAGEA8, NBN, CNOT9, LRRC32, MANSC1, ARHGAP22, AMELX, GLRA3, KANSL2, PTK7, VGLL4, ZBTB10, PREX2, RHBG, COL6A2, BPTF, BCL9, CTSK,
EXOSC1, ZWINT, SLC14A1, HNRNPA2B1, CNTFR, ERGIC2, CREB3L1, VHL, PLA2G12A, ZP2, DNAJC9, PHC2, MYRIP, NUCLEOLIN, SBNO1, LLPH, RBM3, SYDE1, HEXA, CEL, TRPC5
